# CRCGN012_HEPG2_24H:E04

Organism: Homo sapiens
Source: Harmonizome dataset Carcinogenome Chemical Perturbation Carcinogenicity Signatures
Set type: small molecule perturbation
Association: gene-small molecule perturbation associations by differential expression of gene following small molecule perturbation
Measurement: gene expression by L1000 assay

iq 2.63 um perturbation at 24 h in HEPG2 (Carcinogenome)

Increased expression (29):
MLLT11 INPP4B PPARG NR1H2 E2F2 CHN1 GPATCH8 HERC6 UBQLN2 ABCC5 C2CD2 CHMP6 MOK NUDT9 ANO1 PNKP CNPY3 HOXA10 DYNLT3 CSK NMU ABHD4 IKZF1 KIF14 PTOV1
CLPX GPER1 HEBP1 CBR3

Decreased expression (23):
IARS2, MAP7, C2CD5, DSG2, CDKN1B, TRIB3, HERPUD1, CD58, CASP7, CNDP2, CCNB2, NT5DC2, MRPS2, DERA, CDC20, LDHD, CCNB1, ZMIZ1, NRIP1, SCAND1, CAB39, ITFG1, PRPF4
